Gene list: Cancer-Derived P38 Mapk Signal GSE115831 1
Species: Homo sapiens
Database: Enrichr library RNAseq Automatic GEO Signatures Human
Study: GSE115831
Set type: genes differentially expressed between conditions of a GEO RNA-seq study

Up-regulated or higher (250):
ENOX1, QSOX1, ACOT4, NKD2, PDLIM4, PPP1R15A, ANKRD33B, MYLIP, IER5L, KLF10, DMD, TUBB6, CXCL13, CHMP4C, PLK2, RASL11A, SYNPO, ZNF581, SLC41A2, PPP1R16B, NOL3, TDRD9, DSE, JUN, SAMSN1,
FSD1, HIF1A, DUSP15, PIK3R6, CEP112, VAV2, IGKV3-15, EGR3, CCL22, MT2A, IGF1, AHR, VDR, TNFRSF4, MYO1B, CD274, TLE3, IGHV1-24, ECHDC3, ACSL1, ITGAE, BASP1, DUSP1, CCDC106, FCRL5,
GJB2, BCAR1, CREG1, CD83, IFNG, AF165138.7, FZD7, LILRP2, AK4, ETS2, ITGA1, MAPK11, KREMEN1, IER3, JADE3, JUNB, PLK3, SQSTM1, IGLV2-8, MACC1, SOCS3, LOC102723475, TSPAN13, A4GALT, ITIH1,
ZC3H12C, IL26, RGS10, TXNRD1, TIE1, NRIP3, CSF2, SPIRE1, LACTB, IGLV7-46, NRSN2, ADM, CYP27B1, CCL20, KCNH4, IGKC, BMF, SPINT1, FZD5, USP35, DNAJC5B, ZBED2, NXPH4, IGLV1-51, GALNT2,
TRIM6, NFKBIZ, CKB, TSPAN33, JCHAIN, PAX5, IGKV1-27, IGHG2, IRF8, TMEM132A, TUBB2B, LMNA, PVR, NINJ1, IGHG3, IGLL5, SPHK1, IGSF3, PDLIM1, TMEM38B, TNFAIP3, KIAA1217, ATF3, SOX4, KDM5B,
IGHV5-51, INAVA, IGLV1-40, ITM2C, NR6A1, PLAU, SLC7A11, MXD1, NBL1, ELL3, SECTM1, SLC16A3, IGHM, DUSP4, AEN, PFKFB3, MAFF, PANX2, BCAR3, TNFRSF10B, TRIP10, ANGPTL6, CILP2, AOC3, MEF2C,
BAIAP2L1, TNFRSF11A, SERTAD1, GK, IL9R, UCHL1, RGCC, IGHG1, WIPF3, SKIL, HSPA4L, LTA, RASGRP3, ZNF768, SEMA4A, ERF, CLIC5, EBI3, CDC42EP4, TUFT1, NCF1C, PLIN2, UPP1, NFE2L1, SYNGR2,
IGLV4-69, FES, ARMC9, DTX1, APBB2, LRP12, TMEM14C, MGAT3, SMOX, KCTD21, FCRL4, FSCN1, DDIT3, FTL, TMEM88, TEAD3, NR4A3, PKIG, TNFRSF13B, GRK3, STRBP, KLK1, PLTP, TFE3, CD82,
NOD2, CLDN7, TNFSF4, VSIG10L, CTD-3214H19.16, IRF5, JAG1, SEMA7A, JCAD, GAB2, IGKV4-1, SPSB1, MOXD1, CSRNP1, CYP1A1, B3GNT5, CLEC17A, ADPRH, DNAH8, DGAT2, BCL3, IGKV1-17, ADGRG3, FTH1, EGR2,
EDA2R, CD109, TCF4, CLIC4, SNHG32, ZNRF1, BBC3, KREMEN2, G0S2, RP11-73M18.2, KCNN4, BTBD19, TUBB2A, VWCE, RIPK2, BEND4, ITGB4, COL9A3, CCL17, IL1A, RGS16, TNFRSF17, ABCG1, CD80, TRAF4

Down-regulated or lower (250):
RNF43, EIF4EBP2, ZNF487, LDLR, RAB37, TNIK, UNC45B, GLIPR1, FAM111A, COLQ, AC013264.1, POLR2J2, S100A4, PLEKHG3, PDZD2, DENND6A, TPP2, SAMD3, TLR3, MKRN3, LLGL2, CLSTN1, STK10, RTP5, GLYCTK,
MACF1, CTSW, LTB4R, TDRD12, PPP2R2B, CIMAP2, TRGV8, BTG1P1, PCYT2, GAB3, WNT1, TRAF3IP3, CCDC13, NCR1, CEP78, ZBED6, CRACR2A, PZP2P, SYNRG, TPST2, INPP4A, GIMAP6, TMEM116, LFNG, CTDSP1,
LGALS9C, SUN2, STARD9, PIK3R5, ENPP1, TRDJ2, JAKMIP2, KLF2, CAPN2, LAIR1, CA5B, KLRK1, LPAR5, ARHGAP26, TRIM66, TC2N, HEATR9, DLG5, ADD3, SLAMF6, PRSS40A, ITGB1, CTDSP2, CXCR1, ZNF831,
ARHGAP30, TRGV1, TGFBR3, GRM2, KLRG1, TRGV7, TMEM71, ANKRD44, C16orf54, GRK6, PDGFD, E2F3, CALHM2, ACSS1, FCRLB, DUSP7, ZNF652, ESYT2, CENPK, DPYD, SLC4A4, CYP4F3, NEO1, PAFAH2, CD52,
TGFBR1, LSS, PANK3, MLC1, TMEM181, TSEN54, VCL, CX3CR1, NMUR1, SLC1A7, TFDP2, MTHFR, TKTL1, INPP4B, KIF19, PATL2, TLE1, PTPN4, P2RY8, PTCH1, AKTIP, CIDEB, USH1G, TIPE2, RAP2B,
IGFBP3, SC5D, TTC38, MVK, NUDT16, ADAM8, TMEM221, GIMAP4, ADCY9, IQSEC1, SNTB2, MCUB, ITGB7, CD300A, HMGCS1, FGL2, FLNA, WDR45, EMP3, GOLGA2P5, RP11-284B18.3, RAP1GAP2, RP1-164L12.1, DNAI2, TSPAN2,
CDC25B, TMC8, CELF2, MCF2, TTC16, BCRP2, SPN, TET1, RAB27B, S1PR5, AC008522.1, SUPT4H1, YPEL1, CTD-2207O23.3, RASSF1, INSIG1, KCTD7, MPRIP, NME8, GK5, BIN2, RIMBP3C, RP4-583P15.14, PRSS23, CERKL,
GPR75, ANKRD36B, PCYOX1L, SPTBN1, CDHR2, ADRB2, SLC27A3, DOCK11, SELPLG, PRR29, FAM78A, WNT10B, SMAD3, TRDJ4, TDRKH, SIGLEC17P, STN1, HMGCR, CXCR2, RP11-452D12.1, PECAM1, HMGB3P32, PTPRM, TATDN2P2, LTK,
XCR1, KLRC4-KLRK1, PTGR3, FBXL17, LAMA2, DNAH10, NAAA, S1PR4, GLG1, TRDJ3, MYO1F, GSDMA, GLB1L2, TTC22, GPR141, SREBF2, NPAP1, HEATR5B, TRIB2, AC241377.1, TTYH2, FGF5, PIP4K2A, MATK, PXN,
TTC13, MYOM2, VSIR, POFUT4, C11orf21, TSHZ1, KLRA1P, MSMO1, ESYT1, TRGV4, PRKACB, FKBP11, SYNE1, ANKRD36, AHNAK, PRKCA, LDB2, MYBL1, SPON2, PTGDR, PDLIM2, CD3G, NPC1, DRC2, MXRA8
